Gene list: Expression In PC12 Cells With AR112Q Upon Ligand Stimulation GSE50383
Species: Homo sapiens
Database: Enrichr library HDSigDB Human 2021
Study: GSE50383
Set type: gene signatures collected for Huntington's disease research
Resource: https://www.hdinhd.org/

Genes (72):
- ABCA2 (ATP binding cassette subfamily A member 2)
- ACTR1B (actin related protein 1B)
- ADARB1 (adenosine deaminase RNA specific B1)
- ADORA2A (adenosine A2a receptor)
- ANO6 (anoctamin 6)
- ARAF (A-Raf proto-oncogene, serine/threonine kinase)
- ATXN7L1 (ataxin 7 like 1)
- BBLN (bublin coiled coil protein)
- BMP1 (bone morphogenetic protein 1)
- BOK (BCL2 family apoptosis regulator BOK)
- C2CD4A (C2 calcium dependent domain containing 4A)
- C2CD4B (C2 calcium dependent domain containing 4B)
- CA12 (carbonic anhydrase 12)
- CBLL1 (Cbl proto-oncogene like 1)
- CBLL2 (Cbl proto-oncogene like 2)
- CLMN (calmin)
- CNIH2 (cornichon family AMPA receptor auxiliary protein 2)
- CTXN1 (cortexin 1)
- DAGLA (diacylglycerol lipase alpha)
- DDHD1 (DDHD domain containing 1)
- DGKH (diacylglycerol kinase eta)
- DHCR24 (24-dehydrocholesterol reductase)
- DIP2B (DIP2 acetate--CoA ligase B (putative))
- DIPK2A (divergent protein kinase domain 2A)
- DNAJB1 (DnaJ heat shock protein family (Hsp40) member B1)
- DOP1B (DOP1 leucine zipper like protein B)
- EDEM1 (ER degradation enhancing alpha-mannosidase like protein 1)
- F2RL2 (coagulation factor II thrombin receptor like 2)
- FADS3 (fatty acid desaturase 3)
- FBRSL1 (fibrosin like 1)
- FRRS1 (ferric chelate reductase 1)
- FUT8 (fucosyltransferase 8)
- GADD45G (growth arrest and DNA damage inducible gamma)
- GCGR (glucagon receptor)
- GK5 (glycerol kinase 5)
- GNA12 (G protein subunit alpha 12)
- HABP4 (hyaluronan binding protein 4)
- HAND2 (heart and neural crest derivatives expressed 2)
- HEY1 (hes related family bHLH transcription factor with YRPW motif 1)
- IGSF3 (immunoglobulin superfamily member 3)
- KCNN3 (potassium calcium-activated channel subfamily N member 3)
- KCTD16 (potassium channel tetramerization domain containing 16)
- KDM4B (lysine demethylase 4B)
- KRT18 (keratin 18)
- MED25 (mediator complex subunit 25)
- MEIS1 (Meis homeobox 1)
- MEST (mesoderm specific transcript)
- MIR181C (microRNA 181c)
- NDRG4 (NDRG family member 4)
- NEU1 (neuraminidase 1)
- NPPC (natriuretic peptide C)
- NYAP2 (neuronal tyrosine-phosphorylated phosphoinositide-3-kinase adaptor 2)
- PCYT2 (phosphate cytidylyltransferase 2, ethanolamine)
- PDE3A (phosphodiesterase 3A)
- PLA2G12A (phospholipase A2 group XIIA)
- PORCN (porcupine O-acyltransferase)
- PPARD (peroxisome proliferator activated receptor delta)
- RAB11FIP3 (RAB11 family interacting protein 3)
- RAD51 (RAD51 recombinase)
- RHOB (ras homolog family member B)
- SLC4A7 (solute carrier family 4 member 7)
- SPNS2 (SPNS lysolipid transporter 2, sphingosine-1-phosphate)
- TADA2B (transcriptional adaptor 2B)
- TMTC1 (transmembrane O-mannosyltransferase targeting cadherins 1)
- UXS1 (UDP-glucuronate decarboxylase 1)
- WDR1 (WD repeat domain 1)
- WNK2 (WNK lysine deficient protein kinase 2)
- WWP1 (WW domain containing E3 ubiquitin protein ligase 1)
- ZFAND5 (zinc finger AN1-type containing 5)
- ZFP36 (ZFP36 zinc finger CCCH-type)
- ZNF189 (zinc finger protein 189)
- ZNF598 (zinc finger protein 598, E3 ubiquitin ligase)
